Organism: Homo sapiens
Source: Harmonizome dataset LINCS L1000 CMAP Signatures of Differentially Expressed Genes for Small Molecules
Set type: small molecule perturbation
Association: gene-small molecule associations by differential expression of gene following small molecule perturbation
Measurement: gene expression by L1000 assay

Increased expression (43):
ADGRL2, ALDH5A1, AMIGO2, CA12, CA2, CAV2, CDH2, COL4A5, CXCL5, EPN2, GNG11, GPM6A, GRB14, GUCY1B1, H1-2, HLA-DQA1, HNRNPH1, IDS, IFITM1, KCNJ2, LAPTM4B, LDOC1, LPL, LYRM1, MAOA,
ME1, MLF1, NOTCH3, NRP1, OVGP1, PECR, PF4, PFKM, PON2, PPFIBP1, RUBCNL, SEL1L3, ST6GAL1, TCF4, TFPI2, TPGS2, TRPM4, TSPAN13

Decreased expression (88):
- 1060P11.3
- ABCA8 (ATP binding cassette subfamily A member 8)
- APOD (apolipoprotein D)
- ARL4C (ARF like GTPase 4C)
- AURKA (aurora kinase A)
- BAMBI (BMP and activin membrane bound inhibitor)
- BCOR (BCL6 corepressor)
- BMP4 (bone morphogenetic protein 4)
- BTG1 (BTG anti-proliferation factor 1)
- CBR3 (carbonyl reductase 3)
- CCNE2 (cyclin E2)
- CCNF (cyclin F)
- CD24 (CD24 molecule)
- CDC25A (cell division cycle 25A)
- CDC42EP3 (CDC42 effector protein 3)
- CDCA4 (cell division cycle associated 4)
- CDK5R1 (cyclin dependent kinase 5 regulatory subunit 1)
- CELF2 (CUGBP Elav-like family member 2)
- CHIC2 (cysteine rich hydrophobic domain 2)
- CHSY1 (chondroitin sulfate synthase 1)
- CSRP2 (cysteine and glycine rich protein 2)
- DDIT4 (DNA damage inducible transcript 4)
- DHRS2 (dehydrogenase/reductase 2)
- DUSP1 (dual specificity phosphatase 1)
- DYRK2 (dual specificity tyrosine phosphorylation regulated kinase 2)
- EIF4A1 (eukaryotic translation initiation factor 4A1)
- EIF5 (eukaryotic translation initiation factor 5)
- EPB41L3 (erythrocyte membrane protein band 4.1 like 3)
- FAM13B (family with sequence similarity 13 member B)
- FAS (Fas cell surface death receptor)
- FEM1B (fem-1 homolog B)
- FOXO1 (forkhead box O1)
- FOXO3 (forkhead box O3)
- FZD10 (frizzled class receptor 10)
- FZD7 (frizzled class receptor 7)
- GAS1 (growth arrest specific 1)
- GNAS (GNAS complex locus)
- HEXIM1 (HEXIM P-TEFb complex subunit 1)
- HNRNPA1 (heterogeneous nuclear ribonucleoprotein A1)
- HOXA1 (homeobox A1)
- IER3 (immediate early response 3)
- IL1R2 (interleukin 1 receptor type 2)
- IRS2 (insulin receptor substrate 2)
- JARID2 (jumonji and AT-rich interaction domain containing 2)
- JMJD6 (jumonji domain containing 6, arginine demethylase and lysine hydroxylase)
- JUN (Jun proto-oncogene, AP-1 transcription factor subunit)
- KDM3A (lysine demethylase 3A)
- KLF4 (KLF transcription factor 4)
- KLF9 (KLF transcription factor 9)
- KRT14 (keratin 14)
- MAFB (MAF bZIP transcription factor B)
- MAFF (MAF bZIP transcription factor F)
- MAT2A (methionine adenosyltransferase 2A)
- MBP (myelin basic protein)
- MT1H (metallothionein 1H)
- MT1X (metallothionein 1X)
- MTF2 (metal response element binding transcription factor 2)
- NET1 (neuroepithelial cell transforming 1)
- NFIL3 (nuclear factor, interleukin 3 regulated)
- NR4A2 (nuclear receptor subfamily 4 group A member 2)
- NUP153 (nucleoporin 153)
- POLR1C (RNA polymerase I and III subunit C)
- PTGER2 (prostaglandin E receptor 2)
- PTGER4 (prostaglandin E receptor 4)
- RLF (RLF zinc finger)
- RPP38 (ribonuclease P/MRP subunit p38)
- RRS1 (regulator of ribosome synthesis 1)
- SACS (sacsin molecular chaperone)
- SGK1 (serum/glucocorticoid regulated kinase 1)
- SLC20A1 (solute carrier family 20 member 1)
- SLC2A3 (solute carrier family 2 member 3)
- SLC5A3 (solute carrier family 5 member 3)
- SMAD3 (SMAD family member 3)
- SOCS1 (suppressor of cytokine signaling 1)
- SORL1 (sortilin related receptor 1)
- SRSF7 (serine and arginine rich splicing factor 7)
- SUV39H1 (SUV39H1 histone lysine methyltransferase)
- TAGLN (transgelin)
- TGFBR3 (transforming growth factor beta receptor 3)
- TIPARP (TCDD inducible poly(ADP-ribose) polymerase)
- TOB2 (transducer of ERBB2, 2)
- TUBB2A (tubulin beta 2A class IIa)
- TUBB3 (tubulin beta 3 class III)
- USP1 (ubiquitin specific peptidase 1)
- VGLL4 (vestigial like family member 4)
- WEE1 (WEE1 G2 checkpoint kinase)
- XBP1 (X-box binding protein 1)
- ZFP36L2 (ZFP36 like 2 zinc finger CCCH-type)

Gene set: BRD-K87909389_alvocidib_MDAMB231_3_h_0.04_um
